Organism: Homo sapiens
Source: Enrichr library LINCS L1000 Chem Pert
Set type: genes differentially expressed after treatment with a drug or compound
Resource: https://clue.io/

Up-regulated or higher (89):
- OSM (oncostatin M)
- KRT12 (keratin 12)
- ADCY2 (adenylate cyclase 2)
- PMM2 (phosphomannomutase 2)
- RGS5 (regulator of G protein signaling 5)
- RPL18 (ribosomal protein L18)
- HEBP1 (heme binding protein 1)
- PKLR (pyruvate kinase L/R)
- EDA2R (ectodysplasin A2 receptor)
- CRYGB (crystallin gamma B)
- NTRK2 (neurotrophic receptor tyrosine kinase 2)
- ALDOB (aldolase, fructose-bisphosphate B)
- HLTF (helicase like transcription factor)
- ADH5 (alcohol dehydrogenase 5 (class III), chi polypeptide)
- RAB5A (RAB5A, member RAS oncogene family)
- MAP2K3 (mitogen-activated protein kinase kinase 3)
- HOMER2 (homer scaffold protein 2)
- CRBN (cereblon)
- NALF2 (NALCN channel auxiliary factor 2)
- SOX11 (SRY-box transcription factor 11)
- RFPL2 (ret finger protein like 2)
- NR0B1 (nuclear receptor subfamily 0 group B member 1)
- SMNDC1 (survival motor neuron domain containing 1)
- ITGA2B (integrin subunit alpha 2b)
- WNT7A (Wnt family member 7A)
- AMZ2 (archaelysin family metallopeptidase 2)
- PLXDC1 (plexin domain containing 1)
- ATOSB (atos homolog B)
- COL8A2 (collagen type VIII alpha 2 chain)
- SHTN1 (shootin 1)
- APOE (apolipoprotein E)
- ARIH2 (ariadne RBR E3 ubiquitin protein ligase 2)
- GNL3L (G protein nucleolar 3 like)
- PLXNA1 (plexin A1)
- RASGRP2 (RAS guanyl releasing protein 2)
- ERLIN1 (ER lipid raft associated 1)
- ASF1A (anti-silencing function 1A histone chaperone)
- POLD4 (DNA polymerase delta 4, accessory subunit)
- NOX4 (NADPH oxidase 4)
- AASS (aminoadipate-semialdehyde synthase)
- TIAM1 (TIAM Rac1 associated GEF 1)
- DTL (denticleless E3 ubiquitin protein ligase adapter)
- ARHGAP12 (Rho GTPase activating protein 12)
- SYNGR3 (synaptogyrin 3)
- RPA1 (replication protein A1)
- BLZF1 (basic leucine zipper nuclear factor 1)
- PTPRO (protein tyrosine phosphatase receptor type O)
- ATP5PF (ATP synthase peripheral stalk subunit F6)
- PTK2B (protein tyrosine kinase 2 beta)
- TAF4 (TATA-box binding protein associated factor 4)
- UNC93B1 (unc-93B1 regulator of TLR signaling)
- DTNB (dystrobrevin beta)
- NRG1 (neuregulin 1)
- NR0B2 (nuclear receptor subfamily 0 group B member 2)
- CDH3 (cadherin 3)
- LMO4 (LIM domain only 4)
- LHFPL6 (LHFPL tetraspan subfamily member 6)
- TAFAZZIN (tafazzin, phospholipid-lysophospholipid transacylase)
- UBQLN2 (ubiquilin 2)
- CYP2W1 (cytochrome P450 family 2 subfamily W member 1)
- GSK3A (glycogen synthase kinase 3 alpha)
- KDELR2 (KDEL endoplasmic reticulum protein retention receptor 2)
- HADHA (hydroxyacyl-CoA dehydrogenase trifunctional multienzyme complex subunit alpha)
- RREB1 (ras responsive element binding protein 1)
- AZGP1P1 (AZGP1 pseudogene 1)
- COL1A2 (collagen type I alpha 2 chain)
- ACAA2 (acetyl-CoA acyltransferase 2)
- WASHC3 (WASH complex subunit 3)
- C2CD5 (C2 calcium dependent domain containing 5)
- PCCB (propionyl-CoA carboxylase subunit beta)
- ABR (ABR activator of RhoGEF and GTPase)
- WSB2 (WD repeat and SOCS box containing 2)
- DCUN1D4 (defective in cullin neddylation 1 domain containing 4)
- HLF (HLF transcription factor, PAR bZIP family member)
- BBS4 (Bardet-Biedl syndrome 4)
- RPS6KA1 (ribosomal protein S6 kinase A1)
- CDHR1 (cadherin related family member 1)
- CDC40 (cell division cycle 40)
- ASRGL1 (asparaginase and isoaspartyl peptidase 1)
- DKFZP434A062 (uncharacterized LOC26102)
- KRT5 (keratin 5)
- DYRK1B (dual specificity tyrosine phosphorylation regulated kinase 1B)
- NPEPL1 (aminopeptidase like 1)
- FGA (fibrinogen alpha chain)
- REEP4 (receptor accessory protein 4)
- ARID1A (AT-rich interaction domain 1A)
- CRLF2 (cytokine receptor like factor 2)
- SMC1A (structural maintenance of chromosomes 1A)
- CROCC (ciliary rootlet coiled-coil, rootletin)

Down-regulated or lower (102):
- ADRB2 (adrenoceptor beta 2)
- AFF1 (ALF transcription elongation factor 1)
- AGPAT4 (1-acylglycerol-3-phosphate O-acyltransferase 4)
- AKR1C1 (aldo-keto reductase family 1 member C1)
- ALDH9A1 (aldehyde dehydrogenase 9 family member A1)
- ALDOA (aldolase, fructose-bisphosphate A)
- ALG12 (ALG12 alpha-1,6-mannosyltransferase)
- AMACR (alpha-methylacyl-CoA racemase)
- ANKRD2 (ankyrin repeat domain 2)
- AOAH (acyloxyacyl hydrolase)
- AP2B1 (adaptor related protein complex 2 subunit beta 1)
- ARHGAP33 (Rho GTPase activating protein 33)
- ARHGEF12 (Rho guanine nucleotide exchange factor 12)
- ARSD (arylsulfatase D)
- ASMT (acetylserotonin O-methyltransferase)
- ASPN (asporin)
- ATP5MG (ATP synthase membrane subunit g)
- ATRX (ATRX chromatin remodeler)
- ATXN7L1 (ataxin 7 like 1)
- AURKA (aurora kinase A)
- BBS10 (Bardet-Biedl syndrome 10)
- BHLHE40 (basic helix-loop-helix family member e40)
- BLNK (B cell linker)
- BLOC1S1 (biogenesis of lysosomal organelles complex 1 subunit 1)
- CA4 (carbonic anhydrase 4)
- CACNB1 (calcium voltage-gated channel auxiliary subunit beta 1)
- CADM4 (cell adhesion molecule 4)
- CALM1 (calmodulin 1)
- CAPN3 (calpain 3)
- CASP10 (caspase 10)
- CCDC144A (coiled-coil domain containing 144A)
- CCDC92 (coiled-coil domain containing 92)
- CCL5 (C-C motif chemokine ligand 5)
- CD24 (CD24 molecule)
- CD33 (CD33 molecule)
- CLEC1B (C-type lectin domain family 1 member B)
- CLN3 (CLN3 lysosomal/endosomal transmembrane protein, battenin)
- CLPP (caseinolytic mitochondrial matrix peptidase proteolytic subunit)
- CMKLR1 (chemerin chemokine-like receptor 1)
- CNOT4 (CCR4-NOT transcription complex subunit 4)
- COL8A1 (collagen type VIII alpha 1 chain)
- CTSE (cathepsin E)
- DDB1 (damage specific DNA binding protein 1)
- DDX3X (DEAD-box helicase 3 X-linked)
- DHRS2 (dehydrogenase/reductase 2)
- DHX9 (DExH-box helicase 9)
- DIMT1 (DIM1 rRNA methyltransferase and ribosome maturation factor)
- DLGAP2 (DLG associated protein 2)
- DLK2 (delta like non-canonical Notch ligand 2)
- DNAH17 (dynein axonemal heavy chain 17)
- DNASE2 (deoxyribonuclease 2, lysosomal)
- DPYD (dihydropyrimidine dehydrogenase)
- DUSP3 (dual specificity phosphatase 3)
- DUSP7 (dual specificity phosphatase 7)
- EIF4A1 (eukaryotic translation initiation factor 4A1)
- ENSA (endosulfine alpha)
- EPRS1 (glutamyl-prolyl-tRNA synthetase 1)
- ERBIN (erbb2 interacting protein)
- FBXO11 (F-box protein 11)
- FUBP1 (far upstream element binding protein 1)
- FUT9 (fucosyltransferase 9)
- FZD1 (frizzled class receptor 1)
- GABBR1 (gamma-aminobutyric acid type B receptor subunit 1)
- GABRA4 (gamma-aminobutyric acid type A receptor subunit alpha4)
- GFPT1 (glutamine--fructose-6-phosphate transaminase 1)
- GHR (growth hormone receptor)
- GPR161 (G protein-coupled receptor 161)
- HDAC6 (histone deacetylase 6)
- HESX1 (HESX homeobox 1)
- HHEX (hematopoietically expressed homeobox)
- INHBE (inhibin subunit beta E)
- INTS3 (integrator complex subunit 3)
- KIFBP (kinesin family binding protein)
- LBR (lamin B receptor)
- LRPAP1 (LDL receptor related protein associated protein 1)
- MAPKAPK2 (MAPK activated protein kinase 2)
- MELK (maternal embryonic leucine zipper kinase)
- MFSD1 (major facilitator superfamily domain containing 1)
- MRPL24 (mitochondrial ribosomal protein L24)
- MYL9 (myosin light chain 9)
- NRP1 (neuropilin 1)
- NRSN2 (neurensin 2)
- OXSM (3-oxoacyl-ACP synthase, mitochondrial)
- PAFAH1B3 (platelet activating factor acetylhydrolase 1b catalytic subunit 3)
- PGGHG (protein-glucosylgalactosylhydroxylysine glucosidase)
- PIN1 (peptidylprolyl cis/trans isomerase, NIMA-interacting 1)
- PLS1 (plastin 1)
- PSMC6 (proteasome 26S subunit, ATPase 6)
- RAB27A (RAB27A, member RAS oncogene family)
- RECK (reversion inducing cysteine rich protein with kazal motifs)
- RETREG2 (reticulophagy regulator family member 2)
- RRN3 (RNA polymerase I transcription factor RRN3)
- SMARCA4 (SWI/SNF related BAF chromatin remodeling complex subunit ATPase 4)
- SNX6 (sorting nexin 6)
- SPAG7 (sperm associated antigen 7)
- TRAPPC6A (trafficking protein particle complex subunit 6A)
- TRIM2 (tripartite motif containing 2)
- TSPAN3 (tetraspanin 3)
- ZDHHC6 (zDHHC palmitoyltransferase 6)
- ZSCAN18 (zinc finger and SCAN domain containing 18)
- ZSCAN2 (zinc finger and SCAN domain containing 2)
- ZWILCH (zwilch kinetochore protein)

Gene set: CPC008 PC3 24H-ncgc00182357-01-10.0
